# BRD-K71199328_-666_A375_6.0_h_10.0_um

Organism: Homo sapiens
Source: Harmonizome dataset LINCS L1000 CMAP Signatures of Differentially Expressed Genes for Small Molecules
Set type: small molecule perturbation
Association: gene-small molecule associations by differential expression of gene following small molecule perturbation
Measurement: gene expression by L1000 assay

Increased expression (84):
DUSP1, NRIP1, XBP1, KRT14, ARHGEF2, IFRD1, ICAM1, CDKN1A, CCNA1, ZFP36, CHIC2, SLC38A1, CCL20, AMOTL2, RGS2, COL14A1, MCL1, DDIT3, IGF1R, KLF2, JUN, DUSP5, LIF, FOSB, IGHM,
CD9, NR4A2, PMAIP1, PDGFA, EGR1, STC2, ISG20, TNFAIP3, ASS1, FOXO3, AREG, IL6, PPP1R15A, SGK1, SLC30A1, 1060P11.3, MAFF, ASNS, CXCL2, BIRC3, GCH1, SIK1, JUNB, CD55, FHL2,
SNRPE, ATP2B1, TFF3, KLF4, SDC4, MX1, TUFT1, DDAH1, CXCL8, IGFBP3, NUPR1, LDLR, ATF3, DDIT4, MYC, RHOB, BTG1, KLF6, NFKBIA, ARHGAP29, RRP12, MT1X, H1-2, RELB, PEG10,
TP53BP2, H2BC12, CXCL3, DUSP10, ETS1, LGALS3, TXNL4B, GADD45B, TSC22D1

Decreased expression (16):
SLC16A3 CEACAM1 DNAJB1 MFAP2 FKBP1B BAG3 ATF5 HSPA8 VCAN CCNG1 ACTA2 MDFIC IQGAP2 APP TPM1 HSPA6
